Organism: Homo sapiens
Source: Enrichr library RNAseq Automatic GEO Signatures Human
Set type: genes differentially expressed between conditions of a GEO RNA-seq study

Up-regulated or higher (250):
ADORA2A, AKR1C2, AMIGO2, AMPD3, ANXA8, APOBEC3G, APOL1, APOL2, APOL3, APOL6, ATF3, B3GNT5, B4GALT5, BAMBI, BCL2A1, BDKRB1, BDKRB2, BIRC3, BMP2, BPGM, C11orf96, C1QTNF1, C3, CASP7, CCL1,
CCL2, CCL20, CCL3, CCL3L3, CCL4L2, CCL5, CCL7, CD274, CD34, CD44, CD82, CD83, CEBPD, CFB, CFLAR, CHST15, CLDN1, CMPK2, COXFA4L3, CSF1, CSF2, CSF3, CX3CL1, CXCL1, CXCL10,
CXCL2, CXCL3, CXCL5, CXCL6, CXCL8, CXCL9, DHX58, DRAM1, DTX3L, DUSP6, ELOVL7, EMP2, ENC1, EREG, ETS1, FAM117A, FMNL3, FOXO1, GBP1, GBP2, GBP3, GBP4, GBP5, GCH1, GFPT2,
HAS3, HELZ2, HERC6, HIVEP2, HIVEP3, HLA-F, HS3ST3B1, ICAM1, ICAM4, ID2, IER3, IFI35, IFI44, IFI44L, IFI6, IFIH1, IFIT1, IFIT2, IFIT3, IFNAR2, IFNGR2, IL15RA, IL18R1, IL1A, IL1B,
IL23A, IL32, IL6, IRAK2, IRF1, IRF7, IRF9, ISG15, ISG20, ITGB3, JPH2, KLF6, KLF9, LAMB3, LIF, LIPG, LRIG1, MAFF, MAP3K5, MAP3K8, MARCHF3, MCC, MEIS1, MFSD2A, MMP1,
MMP12, MMP13, MMP3, MOB3C, MT2A, MX1, MX2, MYD88, MYO10, NCOA7, NEDD4L, NEURL1B, NFKB1, NFKB2, NFKBIA, NFKBIE, NFKBIZ, NINJ1, NKX3-1, NLRP3, NOCT, NPAS2, NRP2, OAS1, OAS2,
OAS3, OASL, OGFR, OLR1, PALM2AKAP2, PARP10, PARP14, PARP9, PDE4B, PENK, PIK3R3, PIM1, PIM3, PLPP3, PLSCR1, PMAIP1, PML, POPDC2, POU2F2, PRDM1, PSMB9, PTGS2, PTX3, RAP2C, RASSF4,
RASSF5, RCSD1, RELB, RFLNA, RGS16, RIGI, RIPK2, RNF144B, RNF19B, RNF213, RTP4, S1PR3, SAMHD1, SAT1, SDC4, SELE, SERPINA1, SERPINB2, SHB, SHFL, SLC11A2, SLC12A7, SLC15A3, SLC25A28, SLC25A37,
SLC2A6, SLC39A14, SLC43A2, SLC43A3, SLC7A2, SMOX, SNN, SOCS3, SOD2, SOX11, SPRY4, SPSB1, SQOR, STAT5A, STOML1, SUSD6, TAP1, TFPI2, TGIF1, THEMIS2, TIAM2, TIFA, TNFAIP2, TNFAIP3, TNFAIP6,
TNFAIP8, TNFRSF1B, TNFRSF9, TNFSF13B, TNFSF9, TNIP1, TNIP3, TRAF1, TRAF3IP2, TRIM21, TRIM25, TRIM38, TRIM69, TRIP10, TSLP, USP18, USP54, VCAM1, WTAP, XAF1, YPEL2, ZC3H12A, ZC3H12C, ZC3HAV1, ZNFX1

Down-regulated or lower (250):
ABLIM3, AC004057.1, AC084219.2, ADAMTS1, ADAMTS6, ADRA2C, AJUBA, ALG11, ALKBH8, ARL4A, ARRDC4, ATP8B1, BAG2, BCL7A, BDNF, BICD1, BLOC1S2, BLOC1S5, BTBD3, C11orf87, C5orf63, CAMKK1, CARD10, CBFB, CBLB,
CCDC110, CDCA2, CDH6, CENPF, CITED2, CLSPN, CMKLR1, CNTNAP3B, COA7, COIL, CREBZF, CTD-3138B18.4, DACT1, DCBLD1, DCLK2, DDIT3, DDX10, DHX33, DKK1, DLC1, DLEU1, DLX2, DNAJB4, DNMBP, DOK1,
DUS3L, EBF3, EIF1AXP1, EIF4E, EMP1, EPHA5, ERRFI1, ETV1, FAM106A, FAM180A, FAM217B, FARSA, FGF1, FHL2, FIGN, FMN2, FOXD1, FRMD5, GADD45B, GARRE1, GCNT1, GEM, GFOD1, GPAM, GPAT3,
GPSM2, GRAMD1B, GREM2, H2BC12L, HARBI1, HAS2, HJURP, HOMER2, HS3ST3A1, HTR2A, ID1, IER5L, IFFO1, IFFO2, INHBB, INSYN2B, IRS1, IRX5, ITPRID2, JADE1, KCND3, KCNK3, KCNK6, KCTD6, KIAA1549L,
KLF10, KRT19, KRTAP1-1, KRTAP1-5, KRTAP2-3, LBR, LETM2, LIMK2, LIMS4, LIN7A, LRRC4, MACIR, MAP3K4, MARCHF4, MAT2A, MC1R, MECOM, MEDAG, MEF2C, MID1IP1, MIOS, MISO1, MKKS, MLPH, MLYCD,
MRPS9, MTRES1, MYOCD, MYPN, NET1, NETO2, NFXL1, NLRP10, NOAZFP, NREP, NT5DC3, NUAK1, NUFIP1, NUP37, OTUD3, OTUD7B, PAG1, PCDH18, PCDH9, PCGF1, PDE3A, PDE7B, PDP2, PHF23, PITPNM3,
PITX2, PKIA, PKP1, PLCXD2, PNPLA3, PODXL, POLG2, POLR1G, POLR3B, PPIL3, PPP1R3C, PRMT6, PRPS1, PRR11, PSG4, PTPRB, PXDC1, RAB11FIP1P1, RAB3B, RASAL2, RASD2, RCAN3, RCOR1, RFC4, RGS4,
RGS7, RIN2, RNF128, RNF168, RPL23AP7, RRS1, SAMD3, SCHIP1, SEMA3F, SETDB2, SH2D4A, SH3BP4, SH3BP5, SH3RF1, SH3YL1, SLBP, SLC14A1, SLC26A6, SLC38A2, SLC4A4, SMIM3, SNED1, SPDL1, SPIN3, SPIN4,
SRGAP1, SRSF3, SRSF7, SSTR1, STAMBPL1, STEAP1B, STK17A, SYDE2, TIPE3, TMC7, TMEM131L, TMEM200A, TMEM212, TMEM69, TNK2, TOX, TRAM2, TRIB2, TRMT9B, TRPC4, TRPC6, TSC22D2, TSC22D3, TSEN2, TSHZ3,
TSPAN13, TSPAN5, TTLL3, TUBA4A, TUBB3, UBASH3B, UBTF, UHRF1, UTP25, WLS, ZFP36L2, ZNF175, ZNF232, ZNF280B, ZNF281, ZNF331, ZNF365, ZNF510, ZNF566, ZNF595, ZNF639, ZNF703, ZNF736, ZSCAN21, ZW10

Set: Wide Functional Mesenchymal Stem GSE81478 1
Study: GSE81478
